# Resveratrol_COLO 205

Organism: Homo sapiens
Source: Harmonizome dataset Tahoe Therapeutics Tahoe 100M Perturbation Atlas
Set type: drug perturbation
Association: gene-drug perturbation associations by differential expression of gene following drug perturbation
Measurement: gene expression by RNA-seq

Resveratrol perturbation in COLO 205 cell line (Tahoe Therapeutics)

Increased expression (100):
- SYNE2 (spectrin repeat containing nuclear envelope protein 2)
- LMO7 (LIM domain 7)
- PHF3 (PHD finger protein 3)
- N4BP2L2 (NEDD4 binding protein 2 like 2)
- TMC5 (transmembrane channel like 5)
- TSC22D1 (TSC22 domain family member 1)
- NCKAP5 (NCK associated protein 5)
- STAT3 (signal transducer and activator of transcription 3)
- IGFBP3 (insulin like growth factor binding protein 3)
- RALGAPA2 (Ral GTPase activating protein catalytic subunit alpha 2)
- PLSCR1 (phospholipid scramblase 1)
- STS (steroid sulfatase)
- PDZD8 (PDZ domain containing 8)
- SAMD4A (sterile alpha motif domain containing 4A)
- KIF16B (kinesin family member 16B)
- STK24 (serine/threonine kinase 24)
- FOS (Fos proto-oncogene, AP-1 transcription factor subunit)
- SPATA13 (spermatogenesis associated 13)
- NFKBIZ (NFKB inhibitor zeta)
- ZBTB20 (zinc finger and BTB domain containing 20)
- MBNL2 (muscleblind like splicing regulator 2)
- SPTBN1 (spectrin beta, non-erythrocytic 1)
- ZMYND8 (zinc finger MYND-type containing 8)
- BICRAL (BICRA like chromatin remodeling complex associated protein)
- IGF1R (insulin like growth factor 1 receptor)
- CEMIP2 (cell migration inducing hyaluronidase 2)
- PARP4 (poly(ADP-ribose) polymerase family member 4)
- ZNF292 (zinc finger protein 292)
- HIVEP2 (HIVEP zinc finger 2)
- ATP11A (ATPase phospholipid transporting 11A)
- ERBIN (erbb2 interacting protein)
- AFF1 (ALF transcription elongation factor 1)
- IFNGR1 (interferon gamma receptor 1)
- KLHL24 (kelch like family member 24)
- DISC1 (DISC1 scaffold protein)
- IL20RA (interleukin 20 receptor subunit alpha)
- MX1 (MX dynamin like GTPase 1)
- PARP9 (poly(ADP-ribose) polymerase family member 9)
- OARD1 (O-acyl-ADP-ribose deacylase 1)
- OCLN (occludin)
- KDM4C (lysine demethylase 4C)
- MAML2 (mastermind like transcriptional coactivator 2)
- BACE2 (beta-secretase 2)
- IMMP2L (inner mitochondrial membrane peptidase subunit 2)
- EZR (ezrin)
- UBR1 (ubiquitin protein ligase E3 component n-recognin 1)
- EXOC4 (exocyst complex component 4)
- CRIM1 (cysteine rich transmembrane BMP regulator 1)
- MCU (mitochondrial calcium uniporter)
- USP54 (ubiquitin specific peptidase 54)
- ANXA11 (annexin A11)
- ALPK1 (alpha kinase 1)
- KIF13B (kinesin family member 13B)
- FOSB (FosB proto-oncogene, AP-1 transcription factor subunit)
- RAD51B (RAD51 paralog B)
- VMP1 (vacuole membrane protein 1)
- MAP2K6 (mitogen-activated protein kinase kinase 6)
- PCED1B (PC-esterase domain containing 1B)
- IGF2BP2 (insulin like growth factor 2 mRNA binding protein 2)
- CMPK1 (cytidine/uridine monophosphate kinase 1)
- PFKFB3 (6-phosphofructo-2-kinase/fructose-2,6-biphosphatase 3)
- MAP7 (microtubule associated protein 7)
- MLPH (melanophilin)
- STK39 (serine/threonine kinase 39)
- PHACTR4 (phosphatase and actin regulator 4)
- GPCPD1 (glycerophosphocholine phosphodiesterase 1)
- RFX3 (regulatory factor X3)
- AEBP2 (AE binding protein 2)
- JAK1 (Janus kinase 1)
- GOSR2 (golgi SNAP receptor complex member 2)
- EFNA5 (ephrin A5)
- TGFBR3 (transforming growth factor beta receptor 3)
- LRBA (LPS responsive beige-like anchor protein)
- RFX2 (regulatory factor X2)
- EGLN3 (egl-9 family hypoxia inducible factor 3)
- RAB22A (RAB22A, member RAS oncogene family)
- FAAH2 (fatty acid amide hydrolase 2)
- DNAH5 (dynein axonemal heavy chain 5)
- SLC12A2 (solute carrier family 12 member 2)
- SIPA1L2 (signal induced proliferation associated 1 like 2)
- PTBP3 (polypyrimidine tract binding protein 3)
- SPATA6L (spermatogenesis associated 6 like)
- ABCA1 (ATP binding cassette subfamily A member 1)
- ELOF1 (elongation factor 1)
- CAMK1D (calcium/calmodulin dependent protein kinase ID)
- MAN2A1 (mannosidase alpha class 2A member 1)
- DSCAM (DS cell adhesion molecule)
- CYSTM1 (cysteine rich transmembrane module containing 1)
- RHPN2 (rhophilin Rho GTPase binding protein 2)
- SLC22A23 (solute carrier family 22 member 23)
- AOPEP (aminopeptidase O (putative))
- ATP2B4 (ATPase plasma membrane Ca2+ transporting 4)
- FAT1 (FAT atypical cadherin 1)
- MON2 (MON2 regulator of endosome-to-Golgi trafficking)
- EHBP1 (EH domain binding protein 1)
- TBCK (TBC1 domain containing kinase)
- ARL15 (ARF like GTPase 15)
- NEBL (nebulette)
- AKAP11 (A-kinase anchoring protein 11)
- MBD5 (methyl-CpG binding domain protein 5)

Decreased expression (100):
- HSPA5 (heat shock protein family A (Hsp70) member 5)
- HSP90B1 (heat shock protein 90 beta family member 1)
- TPT1 (tumor protein, translationally-controlled 1)
- PTMA (prothymosin alpha)
- GAPDH (glyceraldehyde-3-phosphate dehydrogenase)
- B2M (beta-2-microglobulin)
- LCN2 (lipocalin 2)
- FTL (ferritin light chain)
- HLA-B (major histocompatibility complex, class I, B)
- TMSB10 (thymosin beta 10)
- RPS6 (ribosomal protein S6)
- RPL35A (ribosomal protein L35a)
- VCL (vinculin)
- INTS6 (integrator complex subunit 6)
- PABPC1 (poly(A) binding protein cytoplasmic 1)
- MT2A (metallothionein 2A)
- DNAJC15 (DnaJ heat shock protein family (Hsp40) member C15)
- AREG (amphiregulin)
- CALR (calreticulin)
- RPL34 (ribosomal protein L34)
- RPL23 (ribosomal protein L23)
- IFI6 (interferon alpha inducible protein 6)
- PDIA3 (protein disulfide isomerase family A member 3)
- RPS24 (ribosomal protein S24)
- IFI27 (interferon alpha inducible protein 27)
- WSB1 (WD repeat and SOCS box containing 1)
- NDRG1 (N-myc downstream regulated 1)
- GMDS (GDP-mannose 4,6-dehydratase)
- HSP90AA1 (heat shock protein 90 alpha family class A member 1)
- RPL19 (ribosomal protein L19)
- RPL11 (ribosomal protein L11)
- HLA-C (major histocompatibility complex, class I, C)
- HNRNPA2B1 (heterogeneous nuclear ribonucleoprotein A2/B1)
- RUNX1 (RUNX family transcription factor 1)
- RBM39 (RNA binding motif protein 39)
- PRRC2C (proline rich coiled-coil 2C)
- ACTG1 (actin gamma 1)
- RRBP1 (ribosome binding protein 1)
- RNF213 (ring finger protein 213)
- PDIA4 (protein disulfide isomerase family A member 4)
- H1-0 (H1.0 linker histone)
- RPS19 (ribosomal protein S19)
- RPS8 (ribosomal protein S8)
- NUCKS1 (nuclear casein kinase and cyclin dependent kinase substrate 1)
- ENO1 (enolase 1)
- SCD (stearoyl-CoA desaturase)
- P4HB (prolyl 4-hydroxylase subunit beta)
- RPL37A (ribosomal protein L37a)
- AP3B1 (adaptor related protein complex 3 subunit beta 1)
- HMGB1 (high mobility group box 1)
- ASPH (aspartate beta-hydroxylase)
- RPLP1 (ribosomal protein lateral stalk subunit P1)
- RPL12 (ribosomal protein L12)
- MKI67 (marker of proliferation Ki-67)
- DIAPH3 (diaphanous related formin 3)
- PKM (pyruvate kinase M1/2)
- SLC38A1 (solute carrier family 38 member 1)
- SON (SON DNA and RNA binding protein)
- S100A6 (S100 calcium binding protein A6)
- GNAS (GNAS complex locus)
- S100A9 (S100 calcium binding protein A9)
- TOP2A (DNA topoisomerase II alpha)
- HIVEP3 (HIVEP zinc finger 3)
- RPL26 (ribosomal protein L26)
- DSTN (destrin, actin depolymerizing factor)
- KRT19 (keratin 19)
- NCOR1 (nuclear receptor corepressor 1)
- NFAT5 (nuclear factor of activated T cells 5)
- H3-3B (H3.3 histone B)
- HLA-A (major histocompatibility complex, class I, A)
- IER3 (immediate early response 3)
- KLF6 (KLF transcription factor 6)
- GOLGA4 (golgin A4)
- RPS3 (ribosomal protein S3)
- ERRFI1 (ERBB receptor feedback inhibitor 1)
- RPS11 (ribosomal protein S11)
- RSF1 (remodeling and spacing factor 1)
- ASH1L (ASH1 like histone lysine methyltransferase)
- CTNND1 (catenin delta 1)
- C6orf132 (chromosome 6 open reading frame 132)
- ANKRD11 (ankyrin repeat domain 11)
- RPL31 (ribosomal protein L31)
- EFNB2 (ephrin B2)
- TPI1 (triosephosphate isomerase 1)
- VDAC1 (voltage dependent anion channel 1)
- CANX (calnexin)
- MAN1A1 (mannosidase alpha class 1A member 1)
- S100A10 (S100 calcium binding protein A10)
- RPS27A (ribosomal protein S27a)
- KDM3A (lysine demethylase 3A)
- AGR2 (anterior gradient 2, protein disulphide isomerase family member)
- HNRNPH1 (heterogeneous nuclear ribonucleoprotein H1)
- DLG1 (discs large MAGUK scaffold protein 1)
- VIM (vimentin)
- EIF1 (eukaryotic translation initiation factor 1)
- TPM4 (tropomyosin 4)
- TRA2A (transformer 2 alpha homolog)
- SPATS2L (spermatogenesis associated serine rich 2 like)
- SMC4 (structural maintenance of chromosomes 4)
- DEK (DEK proto-oncogene)
